Gene list: NVP-BHG712
Species: Homo sapiens
Database: Enrichr library LINCS L1000 Chem Pert Consensus Sigs
Set type: genes differentially expressed after treatment with a drug or compound
Resource: https://maayanlab.cloud/sigcom-lincs/#/Download

Up-regulated or higher (245):
ABCC5, ACAT2, ACOT9, ADCY1, ADO, AHNAK2, ALDH2, ALOX5, ANKMY2, ANOS1, ANXA2, ANXA4, AP1S2, APOBEC3B, APOC1, ARFGAP3, ARG2, ARHGAP29, ARL6IP5, ARMCX1, ARMCX2, ARPP19, ASAH1, ASB9, ATF3,
ATP11B, ATP6V0E2, AUTS2, BASP1, BET1, BEX4, BIRC3, BLVRB, BNC2, BPHL, CADM1, CAPG, CAST, CAV2, CBS, CCL19, CCN3, CCNA2, CCNB1IP1, CCNG2, CCR5, CCR7, CD52, CD58, CD59,
CD83, CD86, CD9, CENPU, CEP68, CHI3L2, CILP, CKB, CLEC4A, CLEC7A, CLGN, COBLL1, COG5, COMMD8, CPVL, CREB1, CREBL2, CRIP1, CRTAP, CSF2RB, CSRP2, CTSH, CTSK, CTSS, CXCL10,
CXCL9, DAB2, DCK, DCLK1, DCT, DENND1B, DMXL1, DMXL2, DPYSL2, DUSP3, ELOVL5, ENO2, EVI2A, FABP7, FAM13A, FOLR1, FOXG1, G3BP1, GADD45A, GALE, GCHFR, GEM, GNAS, GNPTAB, GPNMB,
GPRC5B, GSDME, GUCY1A1, GZMK, HDAC9, HDGFL3, HLA-DPA1, HLA-DPB1, HLA-DQB1, HLA-DRB1, HMGCS1, HNMT, IDH1, IFNAR1, IGSF3, IL18, INSIG1, IQGAP2, ITGAM, JUN, KCTD12, KDM5D, KIF1B, KIT, KLF11,
KMO, L1CAM, LEF1, LGALS2, LGALS3, LMO4, LPIN1, LTF, LUM, LY96, MAD2L1, MAFB, MAN1C1, MAPK1, MARCKS, MGAT2, MGST3, MLF1, MREG, MRTFB, MS4A4A, MS4A6A, MSMO1, MZT2A, NAMPT,
NAV2, NCF2, NDFIP1, NKX3-1, NME4, NPC2, NPY, NRN1, NUPR1, OAT, P2RY14, PACSIN2, PALLD, PARP2, PBK, PCP4, PDP1, PFKP, PHGDH, PHYH, PIK3R1, PLAAT4, PLBD1, PLK2, PLXNC1,
PPM1H, PRKAR2B, PSAP, PSD3, PTGER4, PYCARD, RAB32, RAB38, RAB9A, RABGAP1L, RAD51AP1, RASGRP1, RBM47, RBPMS, REEP1, RETREG1, RIMS3, RIN2, RNASE6, RPS4Y1, S100A10, S100A4, SAMD4A, SC5D, SCO2,
SDC4, SERPINF1, SETMAR, SGK1, SGMS1, SHROOM2, SHTN1, SLC15A2, SLC25A16, SLC25A46, SLC25A6, SLC7A7, SMPDL3A, SMS, SNAP29, SNX10, SNX3, SNX7, SOAT1, SOD2, SPINK2, STUB1, SULT1C2, TAGLN2, TAX1BP3,
TBC1D9, TFEC, TIMM9, TMEM126B, TMEM158, TMSB15A, TNFRSF14, TNFSF10, TPD52L1, TRAF5, TRIB3, TUBB6, TXNDC9, TYR, UBL3, VANGL1, VAT1, WASF1, YWHAH, ZNF302

Down-regulated or lower (241):
AATF, ABCA8, ACAA2, ACSL5, ADIRF, AGTR1, AKR1B10, ALDOB, AOC1, AQP1, AQP3, AREG, ARID4B, ASS1, ASXL2, ATP10B, AZU1, BAZ2A, BDNF, BMP4, BMP6, BOP1, BRD2, BTG1, C1QTNF3,
CALR, CASP2, CAVIN2, CCN2, CDC20, CDC25B, CEACAM1, CEACAM5, CEMIP, CFI, CHD7, CLCA1, CLDN10, CLEC11A, CNOT3, COL18A1, COL2A1, COL4A2, COPS5, CRABP1, CRLF1, CST1, CST7, CTSG, CTSZ,
CXCL1, CXCL12, CXCL14, CXCL3, CXCL5, CXCL8, CYP2E1, CYTL1, DAXX, DDX10, DDX21, DEFA5, DIRAS3, DKK1, DLK1, DMBT1, DNAJB4, DNAJB6, DPEP1, DSG3, DUSP4, DUSP6, E2F2, EDN3, EFEMP2,
EFHD1, EIF3A, ELANE, ENG, EPHB2, EVA1B, FABP4, FAM171A1, FBXL12, FCGR3B, FGFR1, FKBP14, FNDC3B, FOXO4, G0S2, GAB2, GALNT10, GCNT3, GDF15, GFI1, GGT5, GNAI1, GOLGA8H, GPR37, GPX2,
HBD, HDAC1, HOXC6, HSD11B1, HSF1, HSPA2, ID4, IER3, IFITM1, IFITM2, IGFBP4, ITGA10, ITGA6, ITGB5, ITM2A, ITM2C, JAM3, JMJD6, KCNJ15, KLC1, KLK6, KRT14, KRT15, KRT18, KRT20,
KRT23, LASP1, LGALS4, LGR5, LRP4, MANF, MAPKAPK2, MBOAT7, MED1, MED13, MMP1, MMP12, MMP3, MRC2, MSANTD2, MSN, MT1E, MT1G, MT1H, MT1HL1, MT2A, MUC2, MUC5B, MYDGF, NFATC3,
NNMT, NOLC1, NOTCH3, NPEPL1, NR4A2, NT5E, NTS, OASL, OLFM4, OLIG2, ORM1, OXTR, P3H1, PABPC4, PCDH9, PDZK1IP1, PEG3, PI3, PLAT, PLK1, PRG2, PRKD2, PRRC2A, PRTN3, PSMD11,
PTCH1, PTDSS1, PTPRN2, PUF60, PUM1, RARRES1, RBP1, RCOR1, REG1A, REG3A, RHBDF2, RPH3AL, RXYLT1, S100A7, S100A8, S100A9, S100P, SAFB, SALL1, SATB2, SCGB1D2, SCGB2A2, SCRIB, SEC14L1, SERPINA1,
SERPINA3, SERPINB5, SFN, SIRT3, SLC12A2, SLC1A5, SLC39A8, SLC7A11, SMOX, SPINK1, SPINK4, SPRR3, SRGN, STAR, STK10, TAC1, TBX3, TCIM, TESC, TEX10, TF, TFF1, TFF3, TFPI, TGFBR2,
TIMM17B, TNNT1, TRAP1, TRPA1, TSPAN5, TSPAN8, UBE2S, UBR5, USP7, WIF1, WNT4, XBP1, XK, YES1, YIPF3, YTHDC1
